# CPC005 PC3 6H-ala-ala-phe-cmk-10.0

Organism: Homo sapiens
Source: Enrichr library LINCS L1000 Chem Pert
Set type: genes differentially expressed after treatment with a drug or compound
Resource: https://clue.io/

Up-regulated or higher (18):
- ADCK2 (aarF domain containing kinase 2)
- ANKRD12 (ankyrin repeat domain 12)
- AZGP1P1 (AZGP1 pseudogene 1)
- BNC2 (basonuclin zinc finger protein 2)
- C1orf56 (chromosome 1 open reading frame 56)
- CD81 (CD81 molecule)
- CLN3 (CLN3 lysosomal/endosomal transmembrane protein, battenin)
- CYP1A2 (cytochrome P450 family 1 subfamily A member 2)
- EP300 (EP300 lysine acetyltransferase)
- HAVCR1 (hepatitis A virus cellular receptor 1)
- HCG4B (HLA complex group 4B)
- HTR3A (5-hydroxytryptamine receptor 3A)
- IMPG1 (interphotoreceptor matrix proteoglycan 1)
- POLD4 (DNA polymerase delta 4, accessory subunit)
- PRY (PTPN13 like Y-linked)
- PSMA7 (proteasome 20S subunit alpha 7)
- PTK2B (protein tyrosine kinase 2 beta)
- TMEM144 (transmembrane protein 144)

Down-regulated or lower (38):
ATG9A, HTR5A, AGPAT1, ZXDC, CALM1, ARHGEF18, ZNHIT2, CREB3L1, ZNF783, APMAP, ABCB6, CCL18, PPFIBP2, HLA-DRA, DLEC1, B4GALT4, IGFBP1, ACSBG1, TMED10, TMEM230, ZXDB, COPS7B, COPS8, IGHA1, ZNF79,
ALDH4A1, ENPP1, CCHCR1, ZWILCH, ABCA6, CDC14B, ETAA1, ZNHIT6, ZNHIT3, AURKA, ESYT1, ZNF787, ACSL1
